Gene list: AE-10-FH02_10uM
Species: Homo sapiens
Database: Harmonizome dataset NIBR DRUG-seq U2OS MoA Box Gene Expression Profiles
Description: Dose=10uM, Baz2-icr, Dual BAZ2A/BAZ2B inhibitor;BAZ2A, BAZ2B dual inhibitor targeting BAZ2A, BAZ2B (Novartis, 91654625)
Link: https://pubchem.ncbi.nlm.nih.gov/compound/91654625
Set type: drug perturbation
Association: gene-drug perturbation associations by differential expression of gene following drug perturbation
Measurement: gene expression by RNA-seq

Increased expression (30):
- S100A2 (S100 calcium binding protein A2)
- MT1E (metallothionein 1E)
- S100A6 (S100 calcium binding protein A6)
- APRT (adenine phosphoribosyltransferase)
- UBC (ubiquitin C)
- RHOG (ras homolog family member G)
- SSR4 (signal sequence receptor subunit 4)
- YBX1 (Y-box binding protein 1)
- RPS14 (ribosomal protein S14)
- RPS27 (ribosomal protein S27)
- RPL15 (ribosomal protein L15)
- MORF4L2 (mortality factor 4 like 2)
- TMEM147 (transmembrane protein 147)
- RPS15 (ribosomal protein S15)
- NT5C (5', 3'-nucleotidase, cytosolic)
- RPL37A (ribosomal protein L37a)
- M6PR (mannose-6-phosphate receptor, cation dependent)
- SNRPD2 (small nuclear ribonucleoprotein D2 polypeptide)
- FAU (FAU ubiquitin like and ribosomal protein S30 fusion)
- RPL38 (ribosomal protein L38)
- ROMO1 (reactive oxygen species modulator 1)
- PGLYRP2 (peptidoglycan recognition protein 2)
- COX7C (cytochrome c oxidase subunit 7C)
- YIF1A (Yip1 interacting factor homolog A, membrane trafficking protein)
- RPS7 (ribosomal protein S7)
- NDUFC1 (NADH:ubiquinone oxidoreductase subunit C1)
- KCNMA1 (potassium calcium-activated channel subfamily M alpha 1)
- RPLP2 (ribosomal protein lateral stalk subunit P2)
- ANXA2 (annexin A2)
- AP2S1 (adaptor related protein complex 2 subunit sigma 1)

Decreased expression (1):
PKM
